Gene set: BRD-K85554193
Species: Homo sapiens
Database: Harmonizome dataset LINCS L1000 CMAP Chemical Perturbation Consensus Signatures
Set type: small molecule perturbation
Association: gene-small molecule associations by differential expression of gene following small molecule perturbation
Measurement: gene expression by L1000 assay

Increased expression (188):
HLA-DMA, CIITA, BSCL2, CSN1S1, TMEM255A, SCPEP1, OAZ2, ZDHHC11, IDH1, IL10RA, COX8A, PYCR1, ZNF227, SMARCD2, WRAP73, SNF8, TUBBP5, MAOA, FIG4, AP3S2, OGFOD2, ASTN1, SLC6A16, ARHGEF26, ATP6V1F,
MFSD1, NAGA, NASP, P2RY1, CATSPERB, MRNIP, MLYCD, ZNF211, SDHAP1, CEP70, FKBPL, ZNF528, BTD, GSTK1, OCEL1, CLCA4, GSDMB, ZNF480, ZNF419, SDHA, CLGN, FOXO4, HLA-DRB6, NSF, ANKRD13C-DT,
PLD1, GCC1, ASIC3, CALCOCO2, GLE1, GALNS, NARF, CYLC1, DBR1, ATP6V1A, SLC35A2, OR7E24, ZKSCAN5, FLRT1, GRAMD1C, SUOX, PRR13, BCAN, IK, TTLL7, WIPI2, PSMD3, KLHL22, VAMP3, DCTN2,
GABARAPL1, CMTR1, ACAD8, TBK1, SLC25A36, STK38, P3H2, GPR18, DNMT1, DNAI7, SLCO1C1, CRKL, RIBC2, DGKG, NR3C2, NALF2, COMMD9, ZNF174, STARD3, EFHC2, FUCA1, FUT9, RNFT2, BTN3A3, RNASET2,
MTCH1, POM121L9P, IFT56, ZNF75D, PTPRH, CDCA8, OGA, OAZ3, ZNF45, CAND2, ATP8B4, TSGA10, APOL2, M6PR, BTN3A1, TST, CNOT8, CENPI, ZNF675, MANBA, NCAPG2, NUPR1, ZNF671, GABRB1, SNX3,
MGST2, RHOT1, MICALL2, PAFAH2, ERMAP, CFAP43, PINK1, GPD2, IGLL1, BLCAP, MT3, POLR2A, SELPLG, ZER1, RNPEP, MAX, PLAAT4, SULT1A2, ZNF177, TAF15, LYST, GPRIN2, CDC40, ZBBX, SIGLEC1,
ING2, CD180, LDHC, SLITRK2, NCAM1, CDK11A, MKRN1, ZNF250, TLR1, SP140L, BNIP3, LGALS9, NCOA4, TNFSF13, HDAC1, AKAP7, CTAGE1, PGK2, CCDC28A, ADPGK, IFT122, CRAT, RHD, DHX40, REPIN1,
ZBTB5, PACRG, PLEKHB1, SUGP1, LRRC14, GCG, TARP, VDAC3, ICMT, FASLG, DIRAS3, ACSM3, CTNNA2

Decreased expression (215):
CCN2, WDR43, SOCS2, F2RL1, F9, HPD, F12, MFAP2, IER3, UPB1, WDR3, DDN, SERPINC1, COL5A1, LIF, NEDD4, F2R, RGS14, SEH1L, BYSL, SERPINA10, MYC, RARA, FHL2, ABCB11,
PKD2L1, APOC3, SERPINE1, NAB1, SLC25A32, SEM1, CFHR5, SPRY2, PPRC1, SPRY4, SLC10A1, APOA2, DUSP6, GFOD1, EIF2S1, SERTAD2, SLC22A7, TTR, C5, TGFB1I1, VTN, SLCO4A1, PLG, EGR1, ALDH1A3,
NOP16, ROCK2, PKP1, DKK1, SOX9, SOWAHC, PNO1, FOSL1, HPR, SLC20A1, FNDC3A, IBA57, SRPX2, C8A, THBS1, EPHA2, KCMF1, DKK2, STK10, PUS1, AHSG, SFN, APCS, AQP9, PDGFA,
ARG1, LRRC32, B4GALT6, PXDC1, SLC43A3, BHLHE40, SMAD3, ANXA3, CCN4, CFHR4, AMBP, CPN2, ACADL, CES1, TNFRSF12A, F2, OR10H1, KNG1, HSD11B1, NR1I3, CYP27A1, SERPINF1, HPX, LAMB3, CYP2D7,
STRN3, DAB1, PROC, TET3, IL5RA, SDC1, PTCD3, FOXA2, GTPBP4, ORM1, PTGIS, SPRR2B, SH3PXD2A, TGIF2, ALG5, FGFBP1, ABCE1, CYP4F2, TRAF1, RDH14, KCNJ1, WDR12, MELTF, CDO1, MBL2,
SNX7, CCNA2, TSR1, CA6, GALNT6, PMM2, GPX2, PAH, SLC66A2, PDLIM7, CETN3, PTPN11, GCFC2, DUSP5, RPIA, GADD45A, IGF1R, MASP2, AHNAK2, ATIC, DPYS, SMYD3, BHMT, TMEM185B, FUT8,
FAT4, GJB3, EMP1, MAP4K5, NTAQ1, NEUROG1, HOXA4, SLC17A9, HAAO, INHBA, HYAL1, EXOSC2, SLC25A15, SOD3, PSORS1C2, SPATS2L, MRTO4, SMAD7, DHX34, FOXN3-AS2, SMYD5, ZMAT4, ANKRD28, BGN, FGL1,
GAS2, IFNGR2, ARTN, LTA, KRT6B, TTPAL, AGXT, HP, COL13A1, MCC, CAD, MGAT2, PLAU, ABCC6, DAGLA, SMYD2, TRIB3, CEACAM5, RIPOR1, CAVIN3, NHP2, FABP4, CPB2, DDX31, PDE4C,
MFAP4, ACAA2, MAK16, SAMD4A, SULT2A1, S100A2, TNS4, TIMCC, HTR1B, KRT16, TFR2, CUX2, ABCA6, MYBBP1A, SPRR1A
